# CPC005 A549 6H-cmpd-1-10.0

Organism: Homo sapiens
Source: Enrichr library LINCS L1000 Chem Pert
Set type: genes differentially expressed after treatment with a drug or compound
Resource: https://clue.io/

Up-regulated or higher (45):
CCNC, MIR9-1HG, HOMER2, ERLIN1, CTBP2, APOBEC3B, ASMT, CDH3, ADCYAP1, CDHR1, CEP76, C5, ADCY2, TCERG1, GGCX, BAHCC1, CAP2, MFNG, SYK, TPI1, APOBEC3A, NUP188, CASP10, CDK10, CACNG4,
TRIM13, ADAM28, CEP72, SLC5A6, CLCNKB, CHRD, NOS3, EZH2, ADRA2A, DNAJC9, CHML, SH3BP5, ARHGAP25, NPR1, ASIC2, CGA, BCR, CACNG5, ANP32A, HLTF

Down-regulated or lower (39):
MELK, TADA3, BRD3OS, TEAD3, APRT, DKFZP434A062, PARD3, ADAMTS7, ICAM1, IL16, ELL2, PTK2B, RNMT, ARMC7, EML3, DRD1, TP53BP1, AHCYL2, TRAPPC13, ADI1, FERMT2, AHNAK, DCLK1, RPP38, TRIB1,
PTPN13, GRM1, CYP2C9, CALU, ADCK2, CEP135, BECN1, COL4A3, ASCC3, DHRS7, AP3S2, GPD2, FZR1, MROH9
